Organism: Homo sapiens
Source: Harmonizome dataset CM4AI KOLF21J CRISPRi Gene Perturbation Atlas
Set type: gene perturbation
Association: gene-gene perturbation associations by differential expression of gene A following perturbation of gene B
Measurement: gene expression by RNA-seq

Increased expression (22):
BNC2, CORO1A, MAGEA4, CABP4, ENPP2, IL15RA, TNFRSF1B, ZNF773, RASAL1, KCND1, SLC25A30, CIART, MXRA5, TEAD1, NFKB2, TAC4, PCP4, LETM2, AMIGO1, GABRE, ZNF470, C2orf92

Decreased expression (41):
MICAL1 PLEKHG2 TMEM53 TRMT10A NFKBIL1 ZNF433 GPR137 CD44 OPRD1 MTMR10 CRHR2 STK24 LCA5 C16orf89 CPSF3 C1orf210 WASHC2C SYT13 DCLRE1C BSPRY TRIM3 RPP25L ZNF549 AGGF1 TTYH2
ABHD17C LPXN OLFML2A RTN4RL2 FLT4 COL21A1 TSPAN31 CNFN COX5A KCNJ14 COLGALT2 DNAJC30 NOC3L ZNF576 TMEM42 PROSER3

Set: CAPZA2
capping protein (actin filament) muscle Z-line, alpha 2. The protein encoded by this gene is a member of the F-actin capping protein alpha subunit family. It is the alpha subunit of the barbed-end actin binding protein Cap Z. By capping the barbed end of actin filaments, Cap Z regulates the growth of the actin filaments at the barbed end. [provided by RefSeq, Jul 2008] (NCBI Entrez Gene Database, 830)
